Organism: Homo sapiens
Source: Enrichr library Old CMAP
Set type: genes differentially expressed after treatment with a drug or compound
Resource: http://www.broadinstitute.org/cmap/

Up-regulated or higher (100):
- ABHD14A (abhydrolase domain containing 14A)
- AK1 (adenylate kinase 1)
- ANGEL2 (angel homolog 2)
- APBB2 (amyloid beta precursor protein binding family B member 2)
- APOC1 (apolipoprotein C1)
- ATP2A3 (ATPase sarcoplasmic/endoplasmic reticulum Ca2+ transporting 3)
- C19orf73 (chromosome 19 open reading frame 73)
- CA5BP1 (carbonic anhydrase 5B pseudogene 1)
- CATSPERB (catsper channel auxiliary subunit beta)
- CCR2 (C-C motif chemokine receptor 2)
- CIZ1 (CDKN1A interacting zinc finger protein 1)
- COPA (coat protein complex I subunit alpha)
- CRMP1 (collapsin response mediator protein 1)
- CSNK1G1 (casein kinase 1 gamma 1)
- CTSF (cathepsin F)
- DLGAP4 (DLG associated protein 4)
- EDRF1 (erythroid differentiation regulatory factor 1)
- ELAPOR1 (endosome-lysosome associated apoptosis and autophagy regulator 1)
- EN1 (engrailed homeobox 1)
- ENTPD5 (ectonucleoside triphosphate diphosphohydrolase 5)
- ESR1 (estrogen receptor 1)
- FAM120C (family with sequence similarity 120 member C)
- FAXDC2 (fatty acid hydroxylase domain containing 2)
- FCGR2A (Fc gamma receptor IIa)
- FHL1 (four and a half LIM domains 1)
- FLOT1 (flotillin 1)
- FNDC3A (fibronectin type III domain containing 3A)
- FNTB (farnesyltransferase, CAAX box, subunit beta)
- FRMD4B (FERM domain containing 4B)
- FYB1 (FYN binding protein 1)
- GCM1 (GCM transcription factor 1)
- GLYR1 (glyoxylate reductase 1 homolog)
- GOLGA2P5 (GOLGA2 pseudogene 5)
- GYG2 (glycogenin 2)
- HFE (homeostatic iron regulator)
- HIPK3 (homeodomain interacting protein kinase 3)
- HP1BP3 (heterochromatin protein 1 binding protein 3)
- ICOSLG (inducible T cell costimulator ligand)
- IFI27 (interferon alpha inducible protein 27)
- INPP4A (inositol polyphosphate-4-phosphatase type I A)
- ITFG2 (integrin alpha FG-GAP repeat containing 2)
- ITGB4 (integrin subunit beta 4)
- KHSRP (KH-type splicing regulatory protein)
- KLHL20 (kelch like family member 20)
- KLHL22 (kelch like family member 22)
- KMT5A (lysine methyltransferase 5A)
- LLPH (LLP homolog, long-term synaptic facilitation factor)
- LMAN1 (lectin, mannose binding 1)
- LOC100288640
- MCL1 (MCL1 apoptosis regulator, BCL2 family member)
- MDM2 (MDM2 proto-oncogene)
- MET (MET proto-oncogene, receptor tyrosine kinase)
- MFGE8 (milk fat globule EGF and factor V/VIII domain containing)
- MFN2 (mitofusin 2)
- MIR600HG (MIR600 host gene)
- MLXIP (MLX interacting protein)
- MTMR3 (myotubularin related protein 3)
- MVB12B (multivesicular body subunit 12B)
- NPFF (neuropeptide FF-amide peptide precursor)
- NPIPB3 (nuclear pore complex interacting protein family member B3)
- NR3C1 (nuclear receptor subfamily 3 group C member 1)
- PAX2 (paired box 2)
- PCSK6 (proprotein convertase subtilisin/kexin type 6)
- PDE3B (phosphodiesterase 3B)
- PIK3R5 (phosphoinositide-3-kinase regulatory subunit 5)
- PLEKHO2 (pleckstrin homology domain containing O2)
- PRDX2 (peroxiredoxin 2)
- PSD4 (pleckstrin and Sec7 domain containing 4)
- PSG3 (pregnancy specific beta-1-glycoprotein 3)
- PTX3 (pentraxin 3)
- PYY2 (peptide YY 2 (pseudogene))
- RAB40AL (RAB40A like)
- RBMS2 (RNA binding motif single stranded interacting protein 2)
- RGS6 (regulator of G protein signaling 6)
- RMND5A (required for meiotic nuclear division 5 homolog A)
- RPS14 (ribosomal protein S14)
- RRP12 (ribosomal RNA processing 12 homolog)
- RYR2 (ryanodine receptor 2)
- SCD5 (stearoyl-CoA desaturase 5)
- SDC2 (syndecan 2)
- SGCD (sarcoglycan delta)
- SGCE (sarcoglycan epsilon)
- SH2D3A (SH2 domain containing 3A)
- SLC19A1 (solute carrier family 19 member 1)
- SNAP23 (synaptosome associated protein 23)
- SNRNP200 (small nuclear ribonucleoprotein U5 subunit 200)
- SP1 (Sp1 transcription factor)
- SPOCK3 (SPARC (osteonectin), cwcv and kazal like domains proteoglycan 3)
- STOML1 (stomatin like 1)
- TCTN1 (tectonic family member 1)
- TM4SF5 (transmembrane 4 L six family member 5)
- TP53TG5 (TP53 target 5)
- TRIM23 (tripartite motif containing 23)
- VEGFA (vascular endothelial growth factor A)
- WASL (WASP like actin nucleation promoting factor)
- XPNPEP1 (X-prolyl aminopeptidase 1)
- YIPF2 (Yip1 domain family member 2)
- ZNF350 (zinc finger protein 350)
- ZNF783 (zinc finger protein 783)
- ZNF821 (zinc finger protein 821)

Down-regulated or lower (100):
- GJA8 (gap junction protein alpha 8)
- LONRF3 (LON peptidase N-terminal domain and ring finger 3)
- PADI3 (peptidyl arginine deiminase 3)
- RNF122 (ring finger protein 122)
- MFSD6 (major facilitator superfamily domain containing 6)
- TUBA3C (tubulin alpha 3c)
- CDH10 (cadherin 10)
- ANXA1 (annexin A1)
- ALPK1 (alpha kinase 1)
- FLNC (filamin C)
- SH3TC1 (SH3 domain and tetratricopeptide repeats 1)
- ACAD10 (acyl-CoA dehydrogenase family member 10)
- RASSF8 (Ras association domain family member 8)
- LINC03124 (long independently transcribed non-coding RNA 3124)
- TMCC2 (transmembrane and coiled-coil domain family 2)
- STX1A (syntaxin 1A)
- GNA14 (G protein subunit alpha 14)
- FKBP1B (FKBP prolyl isomerase 1B)
- NPHS1 (NPHS1 adhesion molecule, nephrin)
- TICAM1 (TIR domain containing adaptor molecule 1)
- CIDEC (cell death inducing DFFA like effector c)
- GSTP1 (glutathione S-transferase pi 1)
- ONECUT2 (one cut homeobox 2)
- SLC66A1 (solute carrier family 66 member 1)
- CCNK (cyclin K)
- GPR21 (G protein-coupled receptor 21)
- FLRT3 (fibronectin leucine rich transmembrane protein 3)
- TBX19 (T-box transcription factor 19)
- MGC31957
- TMEM45A (transmembrane protein 45A)
- RNPEPL1 (arginyl aminopeptidase like 1)
- CNTN5 (contactin 5)
- DLK2 (delta like non-canonical Notch ligand 2)
- ZNF37BP (zinc finger protein 37B, pseudogene)
- ADGRG2 (adhesion G protein-coupled receptor G2)
- CD48 (CD48 molecule)
- PRKCE (protein kinase C epsilon)
- STXBP5L (syntaxin binding protein 5L)
- KCNA5 (potassium voltage-gated channel subfamily A member 5)
- UBQLN4 (ubiquilin 4)
- PCDHA5 (protocadherin alpha 5)
- GIPR (gastric inhibitory polypeptide receptor)
- RNF126P1 (ring finger protein 126 pseudogene 1)
- CD5 (CD5 molecule)
- CRIP1 (cysteine rich protein 1)
- MGC5566
- TUBB1 (tubulin beta 1 class VI)
- SLC25A23 (solute carrier family 25 member 23)
- PHEX (phosphate regulating endopeptidase X-linked)
- ATP8B2 (ATPase phospholipid transporting 8B2)
- SYNPO (synaptopodin)
- APOC4 (apolipoprotein C4)
- CLCF1 (cardiotrophin like cytokine factor 1)
- GMPR (guanosine monophosphate reductase)
- TTLL1 (TTL family tubulin polyglutamylase complex subunit L1)
- LRP2 (LDL receptor related protein 2)
- ITPKB (inositol-trisphosphate 3-kinase B)
- MGC2889 (uncharacterized protein MGC2889)
- ADAP2 (ArfGAP with dual PH domains 2)
- C1QTNF3 (C1q and TNF related 3)
- GPR19 (G protein-coupled receptor 19)
- FOXN2 (forkhead box N2)
- NSUN6 (NOP2/Sun RNA methyltransferase 6)
- ULBP2 (UL16 binding protein 2)
- PLCD1 (phospholipase C delta 1)
- ATAT1 (alpha tubulin acetyltransferase 1)
- BARX2 (BARX homeobox 2)
- FAM110B (family with sequence similarity 110 member B)
- TRIM21 (tripartite motif containing 21)
- COPG2IT1 (COPG2 imprinted transcript 1)
- VAX2 (ventral anterior homeobox 2)
- DEFA4 (defensin alpha 4)
- PAK3 (p21 (RAC1) activated kinase 3)
- NRDE2 (NRDE-2, necessary for RNA interference, domain containing)
- PTGER2 (prostaglandin E receptor 2)
- GLRX (glutaredoxin)
- BAG4 (BAG cochaperone 4)
- HEXA-AS1 (HEXA antisense RNA 1)
- TOM1 (target of myb1 membrane trafficking protein)
- HDAC5 (histone deacetylase 5)
- CNTNAP1 (contactin associated protein 1)
- CNTN1 (contactin 1)
- ARPIN (actin related protein 2/3 complex inhibitor)
- ZNF516 (zinc finger protein 516)
- TCP11 (t-complex 11)
- SLC44A1 (solute carrier family 44 member 1)
- UCHL1 (ubiquitin C-terminal hydrolase L1)
- GPR87 (G protein-coupled receptor 87)
- NXPH4 (neurexophilin 4)
- DUSP9 (dual specificity phosphatase 9)
- S100A9 (S100 calcium binding protein A9)
- ENO3 (enolase 3)
- RASIP1 (Ras interacting protein 1)
- BCL9 (BCL9 transcription coactivator)
- ZNF14 (zinc finger protein 14)
- HHAT (hedgehog acyltransferase)
- LOC100288941
- ADGRB1 (adhesion G protein-coupled receptor B1)
- KIT (KIT proto-oncogene, receptor tyrosine kinase)
- ACADS (acyl-CoA dehydrogenase short chain)

Gene list: 15(S)-15-methylprostaglandin E2-7489
